Dexamethasone-150 mg/kg in Corn Oil-Rat-Liver-0.25d
Rattus norvegicus, Enrichr library DrugMatrix

Set type: genes differentially expressed in rat or human cells and tissues after a compound
Resource: https://ntp.niehs.nih.gov/drugmatrix/

Up-regulated or higher (315):
A2m, Abcb11, Abcc2, Abhd14b, Acta2, Actl6a, Acy1, Adamtsl4, Agt, Ahcy, Aif1, Ak2, Ak3, Akr1a1, Akr1c14, Alas1, Anp32e, Apoa1, Apoc1, Arf4, Aspa, Aspg, Tat, Atp1b1, Atp5mc1,
Atp5mc3, Atp6v1h, Babam2, Bkgd, Bnip3l, Bola1, Bola3, Btf3, Bzw1, C17h6orf62-ps1, C18h18orf32, C1qbp, C5l1, Canx, Cbs, Ccdc12, Ccdc47, Ccdc86, Cdc50a, Chchd4, Chtopl1, Cidea, Cisd1, Cisd3, Cks1b,
Cmbl, Cmpk1, Cnpy3, Copa, Copb2, Cope, Cops9, Cox5a, Cpt2, Crat, Creg1, Cyb5a, Cycs, Cyp2c22, Cyp2c6, Cyp3a18, Cyp3a23-3a1, Dcxr, Ddx1, Desi2, Dgat2, Dhdds, Dlat, Dnajc3, Dus1l,
Dyrk2, Ece1, Eif2s1, Eif2s2, Eif3g, Eif4a1, Eif5, Emc3, Enc1, Ephx1, Esd, Etf1, Ethe1, Exosc5, F5, Fam98a, Fbl, Fkbp5, Fmo3, Fmo5, Ftcd, Fth1, Fxyd2, G3bp2, Gc,
Gda, Gnmt, Gnpat, Gnpnat1, Gpat4, Gpx3, Grpel1, Gsta2, Gstm1, Guk1, Gys2, Hacl1, HIAT1, Hmgn1, Hp, Hprt1, Hsd17b6, Hspa13, Hspa5, Hspa8, Hspb8, Hspe1, Icam1, Igfbp3, Inmt,
Insig2, Ipo7, Itpa, Jade1, Jagn1, Kdelr1, Kdelr2, Klc4, Pnp, Lactb2, Lamtor1, Lman1, LOC679725, Lyve1, Mal2, Manba, Manf, Mapk6, Marchf6, Mat1a, Mcee, Mcrip2, Mfsd2a, Mgst1, Micos10,
Mknk1, Mrfap1, Mrpl15, Mrpl18, Mrpl53, Mrps31, Mrps35, Msrb1, Mtch2, Myadm, Ncln, Ndufa5, Nedd8, Nek7, Nherf1, Nomo1, Npm1, Nptxr, Nr0b2, Nsun2, Odc1, Orm1, P2ry2, P4hb, Pah,
Paxx, Pcbp1, Pecr, Pex11a, Pfdn1, Pfkfb1, Pgam1, Pgk1, Phb2, Pitpnb, Plekhf1, Pnpla2, Polg2, Popdc2, Ppa1, Ppif, Ppp1r3c, Ppp2ca, Prelid1, Prkar2a, Psma1, Psma2, Psma4, Psma5, Psma6,
Psmb3, Psmb7, Psmc1, Psmc2, Psmc4, Psmc5, Psmd12, Psmd13, Psmd2, Psmd3, Psmd4, Psmd6, Psmd9, Ptpn21, Pts, Pttg1ip, Pxmp4, R3hdm1, Rab11a, Rab5if, Rad23b, Ran, Rdh16, Retreg1, RGD1561181,
RGD1563521, RGD1564906, Rpl10, Rpl10a, Rpl12, Rpl23, Rpl6, Rps10, Rps11, Rps15, Rps19, Rps20, Rps3a, Rps6, Rpsa, Rraga, Rtl8a, Samm50, Sar1b, Sc5d, Sccpdh, Sdf2l1, Sds, Sec11a, Sec22b,
Sec23b, Selenbp1, Sephs2, Serp1, Serpina3c, Serping1, Slc25a3, Slc25a33, Slc37a4, Slc3a2, Smim14, Snw1, Spcs3, Sqor, Srm, Ssr2, Stat3, Stt3b, Sult1a1, Sult1b1, Sult1e1, Sumo3, Taldo1, Tardbp, Tars1,
Tcp1, Tfg, Tfrc, Tgoln2, Thnsl2, Timm10, Timm17a, Tmed2, Tmed7, Tmed9, Tmem14c, Tmem205, Tmem256, Tmem97, Tor1a, Tprg1l, Trappc13, Trir, Tsku, Tst, Ttc1, Tubb4b, Txndc12, Ube2b, Ube2g2,
Ubxn6, UGT1A6, Upb1, Urah, Uso1, Usp2, Usp5, Vdac2, Vdac3, Wbp1l, Ybx1, Yipf5, Ywhah, Zfp189, Zfp354a

Down-regulated or lower (285):
Aadac Aadat Abcc6 Acaa2 Acadl Acadvl Acat1 Acly Acox1 Acp2 Acsl1 Adh1c Adh4 Adi1 Adora3 Agxt2 Alad Alb Aldh3a2 Aldh6a1 Amacr Anapc11 Anapc5 Ang Ankrd46
Apcs Apoa5 Apoe Arhgef19 As3mt Asgr1 Asgr2 Asic3 Atp5f1a Atp5f1c Avpr1a Baat Bri3 C13h1orf115 C1qa C1s C2 C3 C4bpa C4bpb Ca3 Carhsp1 Cavin3 Ccl6 Cd302
Cd74 Cdh1 Cdo1 Cela1 Ces1c Ces1e Cfi Churc1 Cib1 Cldn3 Clpx Clu Cnn3 Cnppd1 Comt Cp Cpb2 Cpn1 Cpt1a Cr1l Crot Csad Ctdsp1 Cth Ctsc
Cxcl12 Cyp1a2 Cyp2a2 Cyp2c11 Cyp2e1 Cyp2f4 Cyp4f6 Cyp51 Cyp8b1 Ddc Decr1 Depp1 Dlc1 Dlg1 Dnase1l3 Dnpep Dram2 Echdc2 Eci3 Eef1b2 Ehhadh Ei24 Enpep Enpp3 Ephx2
Erlin1 F10 Fabp1 Fabp7 Fads1 Fads2 Fasn Fbxw5 Fcgrt Fetub Fmo1 Furin G0s2 G6pc1 Gbe1 Gcgr Gclm Ghdc Gjb1 Glyatl2 Gne Grhpr Gsta3 Gucy1b2 Haao
Hadh Hao2 Hhex Hibadh Hmga2 Hmgcs1 Hrg Hsd17b2 HSD3B Hsd3b7 Id3 Immt Inhbe Isca2 Itih3 Itih4 Itm2c Kank1 Kat2b Kcna2 Khk Klkb1 Kmo Kynu Laptm4b
Larp4b Ldha Ldhal1 Lgals8 Lhpp Lipc LOC120101643 LOC120102456 Macrod1 Maob Map2k5 Mgat4b Mgmt Mif Mpc1 Mpnd Mrps5 Mrps7 Mtarc1 Mtarc2 Naxe Ndufb8 Nedd4 Nfe2l2 Nipsnap3a
Nit2 Nlgn2 Nlrp6 Nme2 Nr1h4 Nr3c1 Nrep Nsdhl Nt5e Nupr1 Oaf Otc Pabir1 Pacc1 Pbld1 Pck1 Pdia3 Pemt Perp Pfdn5 Pgrmc1 Pgrmc2 Pklr Plbd2 Plekhb1
Plg Pmpca Pnrc1 Pon1 Prdx1 Prdx4 Prkd3 Prodh2 Psme1 Ptgr1 Pxmp2 Pyroxd2 Rab29 Rab38 Rarres2 Rbm8a Rbp1 Retsat RGD1565157 Rida Rnase4 Rnf128 Rnf130 Rnf19a Rpl32
Rps8 RT1-Da Sars1 Scarb1 Scp2 Sdc2 Selenop Serpina10 Serpina3m Serpind1 Shmt2 Slc10a1 Slc19a2 Slc22a1 Slc22a18 Slc22a7 Slc25a30 Slc27a2 Slc38a3 Slc40a1 Slco2b1 Smad5 Smpd1 Sparc Spp2
Sptbn1 Srd5a1 St3gal6 Stac3 Stard10 Stmp1 Stradb SULT1C1 Sult2a1 Swi5 Sypl1 Tacr1 Tcea3 Tgm2 Tm9sf2 Tmbim6 Tmem150a Tmem176a Tmem50a Tpt1 Tsc22d1 Tsen34 Tspan12 Txnip Ugdh
Ugp2 Ugt2b15 Uqcrc2 Urod Use1 Vegfa Vps51 Vtn Xylb Zfp36l1
